Organism: Homo sapiens
Source: Harmonizome dataset LINCS L1000 CMAP Signatures of Differentially Expressed Genes for Small Molecules
Set type: small molecule perturbation
Association: gene-small molecule associations by differential expression of gene following small molecule perturbation
Measurement: gene expression by L1000 assay

Increased expression (51):
1060P11.3 AUTS2 SELENOP HMGCS1 SQLE EFHD1 DAPK1 HSPB8 ITPKB CRYZ MSMO1 HSPA1A PRAME ADA KIF20A RPL31 P4HA2 KDELR3 EIF4B DLK1 TWIST1 HSPH1 MINDY1 GREB1 DDIT4
MAGED2 FTH1 AURKA DHCR24 TPD52L1 SLC2A10 ACKR3 JMJD6 YPEL5 SULF1 INSR CCNG1 QPRT MAGED1 MYL9 H2BC8 DAAM2 FDFT1 CAP2 KIF2C ADGRG6 SPR SERPINH1 SLC2A3 KRT19
P4HA1

Decreased expression (68):
- ADRB2 (adrenoceptor beta 2)
- ALDH1A3 (aldehyde dehydrogenase 1 family member A3)
- AREG (amphiregulin)
- ASPH (aspartate beta-hydroxylase)
- AXL (AXL receptor tyrosine kinase)
- CCN2 (cellular communication network factor 2)
- CD58 (CD58 molecule)
- CDCP1 (CUB domain containing protein 1)
- CKLF (chemokine like factor)
- CLCA2 (chloride channel accessory 2)
- CLEC2B (C-type lectin domain family 2 member B)
- CLGN (calmegin)
- DPYSL2 (dihydropyrimidinase like 2)
- DTL (denticleless E3 ubiquitin protein ligase adapter)
- DUSP5 (dual specificity phosphatase 5)
- DUSP6 (dual specificity phosphatase 6)
- ELK3 (ETS transcription factor ELK3)
- F2RL1 (F2R like trypsin receptor 1)
- FABP5 (fatty acid binding protein 5)
- FOSL1 (FOS like 1, AP-1 transcription factor subunit)
- G0S2 (G0/G1 switch 2)
- HBEGF (heparin binding EGF like growth factor)
- HPCAL1 (hippocalcin like 1)
- IER3 (immediate early response 3)
- IFI16 (interferon gamma inducible protein 16)
- IGHD (immunoglobulin heavy constant delta)
- IGL (immunoglobulin lambda locus)
- ITGA6 (integrin subunit alpha 6)
- JUN (Jun proto-oncogene, AP-1 transcription factor subunit)
- KRT6B (keratin 6B)
- MAP1B (microtubule associated protein 1B)
- MCM3 (minichromosome maintenance complex component 3)
- MCM5 (minichromosome maintenance complex component 5)
- MCM7 (minichromosome maintenance complex component 7)
- MT1E (metallothionein 1E)
- MT1H (metallothionein 1H)
- MT1HL1 (metallothionein 1H like 1)
- MT1X (metallothionein 1X)
- MT2A (metallothionein 2A)
- MYO10 (myosin X)
- NRP1 (neuropilin 1)
- NT5E (5'-nucleotidase ecto)
- PCNA (proliferating cell nuclear antigen)
- PHLDA1 (pleckstrin homology like domain family A member 1)
- PHLDA2 (pleckstrin homology like domain family A member 2)
- PLAT (plasminogen activator, tissue type)
- PLAU (plasminogen activator, urokinase)
- PRKAR2B (protein kinase cAMP-dependent type II regulatory subunit beta)
- PRSS2 (serine protease 2)
- RNF128 (ring finger protein 128)
- RRS1 (regulator of ribosome synthesis 1)
- S100A7 (S100 calcium binding protein A7)
- SDC1 (syndecan 1)
- SERPINB5 (serpin family B member 5)
- SERPINE1 (serpin family E member 1)
- SLC16A3 (solute carrier family 16 member 3)
- SPHK1 (sphingosine kinase 1)
- SPRY2 (sprouty RTK signaling antagonist 2)
- SRPX (sushi repeat containing protein X-linked)
- STEAP3 (STEAP3 metalloreductase)
- TACSTD2 (tumor associated calcium signal transducer 2)
- TGFA (transforming growth factor alpha)
- TGFBR2 (transforming growth factor beta receptor 2)
- TM4SF1 (transmembrane 4 L six family member 1)
- TMEM158 (transmembrane protein 158)
- TNFRSF12A (TNF receptor superfamily member 12A)
- UBR7 (ubiquitin protein ligase E3 component n-recognin 7)
- UPP1 (uridine phosphorylase 1)

Set: BRD-K65182930_NVP-AUY922_MDAMB231_24_h_1.11_um
